Gene list: Salirasib
Species: Homo sapiens
Database: Enrichr library LINCS L1000 Chem Pert Consensus Sigs
Set type: genes differentially expressed after treatment with a drug or compound
Resource: https://maayanlab.cloud/sigcom-lincs/#/Download

Up-regulated or higher (247):
TYMS NEK2 STAT3 COL4A3 RAD21 C7 CDS1 JCAD LY6E PPP1R13B HMGB2 TMEM100 DAAM1 EGR2 SLC30A1 CCNB1 COMP ARPP19 GPM6A MARCKSL1 SLC16A5 BMPR1A LRP4 ZNF395 FZD5
CLIP3 BAALC WFDC1 ESRP1 EGLN3 ADGRE5 ANOS1 MCM6 COL4A2 DTL CHI3L1 CR2 CENPU ARHGAP5 DOCK9 BEX4 ARG2 COL14A1 CD44 ACP5 ALCAM TMEM131 ZNF12 OLIG2 SNCAIP
SLC25A46 KRT20 MDK CDC42EP4 SPON1 PRKAR2B SPINT1 MAGI2 PIK3R3 PON2 TRAPPC3 PSMC6 MTDH NLGN4X SOX9 TCF21 GINS2 AFF1 INHBB CUX2 TNFRSF21 OBSL1 DUOX2 MEIS2 UCP2
MAD2L1 CDC42EP3 LZTFL1 HBB USP7 AASDHPPT KLK6 NUDT4 FRZB TSPAN12 NPY1R NMU CDH11 AP5M1 SLC2A1 DNAJB6 TPSB2 TOP2A NUSAP1 GAB2 TCTA FAM107A TCIRG1 CDKN3 GATA6
DPP4 PKP2 NR4A1 TPSAB1 PRKCB ATP6V1C1 TM9SF3 EMILIN1 PPOX NEDD9 WNT5A GOLT1B PKP4 CDH17 PI4KA RUFY3 PCNA STC1 PCDH9 DPYSL3 MRE11 LYZ HIRA SLC14A1 ARNT2
CNIH1 MDFIC CHN1 HOXD1 VEGFA PCP4 TGM2 MBTPS1 ITM2C HILPDA LRFN4 ZFPM2 PPP3CA HSPA12A TMEM158 CADM1 MCM5 RTN2 DMAC2L PFKP FGFR3 ALOX5 HAPLN1 MME S100P
LYPD1 NELL2 MSANTD2 SEMA6A PDGFRA CENPF GLIPR1 COL11A1 TRIP13 GPRC5A ZNF248 DUSP6 GPRC5B RRM2 PTTG1 FAR2 TNNT1 CHST2 TSC22D1 ZBTB20 GALNT3 GNAI1 SLC26A3 COL1A2 OIP5
DCX GMPR NPTX2 NRCAM MRTFB ATG3 FXYD6 BMP7 CLIC5 PCLAF PAGE4 TNS3 CASP10 RPS6KA2 AOC1 SDF2L1 DLD KRT81 HMOX1 NOTCH2 GSPT2 NME4 FABP7 GPA33 ZNF217
SYBU LXN PRKCA CCNB2 WT1 TIMM9 ATP9A HMGB3 MED13 TMC6 DLGAP5 EPHB2 EIF1AY DACH1 EMP2 CPSF6 NDNF NPAS2 CAMK2N1 FBXO21 MSLN BRINP3 SCRG1 MSMB MMP2
TENT4A GNPTAB BHLHE41 SLC7A5 FADS2 SUV39H1 ZC3H15 KAZN CNPY3 C1QB SLC38A1 HOMER1 AGR2 HAT1 SLC1A5 TK1 TMSB15A NMI IGFBP5 ID4 NOTCH1 HMMR

Down-regulated or lower (247):
IFITM2, ALOX5AP, LTF, CRCT1, CST7, CYP2C8, RPS26, BEX1, PIK3CD, EREG, KRT1, GNAS, APOH, CSTA, SPIB, KRT5, SLC16A1, MRPS16, PLSCR3, GABRP, SERPINB5, DSP, KLRG1, CCNL1, ITIH2,
CEACAM6, GSAP, APOC2, ADH1B, PRSS21, TXNIP, SLPI, SSR4, ABCA8, ADRB2, NFATC3, NPIPA1, SERPINB1, MBP, CCL13, HAL, SPRR1B, MXRA7, ACTG2, RPL36, CRABP1, CYB5R2, HSP90AA1, APOM, IL2RG,
TP63, GPC3, MYO6, STOM, PRRG4, CHST7, CYBB, ALB, ZIC1, PRSS3, TCL1A, PLAAT3, CAPN3, CX3CR1, CD40, RHCG, RIPOR2, JUN, FGF9, KRT13, RPL35, FMO2, CXCL2, KRT16, IGF2BP3,
TFPI, SPINK2, IQGAP2, CXCL1, HLA-B, SNAP25, UGT2B4, OXA1L, IFI44, PROM1, PERP, NOSIP, VIM, KRT17, KLF11, VSNL1, TLR4, ACOT9, PRKCH, TNFSF10, RRP12, FABP4, MSX1, RPL26, TTR,
PLIN1, SPINK5, KRT6A, CD84, ROPN1B, VTN, SSR3, DKK1, ALOX12, P2RY13, SCGB2A2, EMP1, BRD2, ADK, VAV3, SPRR1A, CXCL5, ARFIP2, RBP4, TF, IL32, ADIPOQ, OAS2, FST, TMBIM6,
IL1RN, CST3, S100A2, SERPINB6, SERPINA3, GPR65, HLA-DRB1, VTCN1, SMARCA1, APOA2, PALMD, PLS3, HLA-E, SLA, LAMA2, QDPR, MINDY1, SPRR3, MT1G, PPL, CLK4, TUBA1A, CES2, AFP, KRT15,
CD59, BLNK, PRMT1, FSTL1, ALDH1A3, GZMH, KLF2, SERPINB9, XAF1, ALDH1A1, AKIRIN1, SRPX, DSG3, PDLIM1, SAT1, RORA, MKNK2, CKAP4, POLR2L, SPP1, AOX1, IFITM1, DDX21, ARID5B, BPHL,
DEFB1, MEOX2, NDRG2, EIF2S3, F13A1, FKBP11, GOLGA8A, AK4, TKTL1, LYN, CASP2, SCGB1D2, CXADR, ANXA10, CRYL1, ISG15, DEPP1, DRC9, AMBP, HPS5, CRABP2, TAF10, HPD, TGFBR3, AMACR,
SFN, LYST, ACTB, HLA-A, IL7R, FMOD, NT5E, CCR7, IKZF1, APOB, AHSG, AKR1B10, TM4SF1, TUBB2A, ASGR2, MYL6, DBN1, MS4A1, SERPIND1, CTSV, KRT6B, GAMT, MMP7, LGMN, FGFBP1,
IVL, IFI44L, IFITM3, TLR2, GALNT14, IFI27, CXCL14, MT1E, MMP1, OASL, LEPR, PLIN3, IFI6, PLEKHA1, RCAN1, CLEC3B, KLF4, ARL6IP5, SERPINB2, CDKN1A, IL17RB, KRT14
